Organism: Homo sapiens
Source: Harmonizome dataset NIBR DRUG-seq U2OS MoA Box Gene Expression Profiles
Set type: drug perturbation
Association: gene-drug perturbation associations by differential expression of gene following drug perturbation
Measurement: gene expression by RNA-seq

Increased expression (19):
ATP6V0B, KISS1, HDAC5, TIMP1, UQCRQ, GUK1, RHOC, MYL2, NPC2, KRT18, ITGB5, RPLP2, GPX4, ID3, TGM2, GRN, SH3D19, LAMTOR4, CIB1

Decreased expression (9):
SLC25A21, TMSB4X, LANCL1, NEFL, YBX1, HNRNPDL, TMEM70, MTHFD2, UBE2F

Set: BF-08-RW47_10uM
Dose=10uM, N,N-dimethyl-2-(5-phenyl-1H-indol-3-yl)ethanamine, HTR1D agonist;5-HT1D Agonists targeting HTR1D (Novartis, 44211916)
Link: https://pubchem.ncbi.nlm.nih.gov/compound/44211916
